Organism: Homo sapiens
Source: Harmonizome dataset Carcinogenome Chemical Perturbation Carcinogenicity Signatures
Set type: small molecule perturbation
Association: gene-small molecule perturbation associations by differential expression of gene following small molecule perturbation
Measurement: gene expression by L1000 assay

Increased expression (397):
FOXO4 DNM1 UBE2L6 MLLT11 CBR1 POLD4 ALDOC MYC H2BC12 TCEA2 ABHD4 STX1A TIMP2 MVP CDPF1 CARMIL1 ST3GAL5 DUSP6 CGRRF1 PLA2G15 HMG20B GNAI2 VPS28 DFFA NUCB2
LGMN CEBPZ STXBP1 CCDC71 NUDT9 USP6NL ID2 GFOD1 IGFBP3 GLRX SKIC2 KIF5C IER3 HTRA1 FABP2 ZNF646 ABHD6 ARFIP2 AMDHD2 NIT1 DRAP1 BNIP3L ZMIZ1 SHC1 INTS3
PRKCD KIAA0319 NMU BBC3 INPP4B CIAO3 TXNRD1 PRKACG GRWD1 CLDN6 FAT1 CYCS TLE6 TM9SF2 PECR NPR1 CDA TMEM50A RFNG CCND3 NEU2 E2F2 COG7 TRAPPC6A CNPY4
HDAC7 CELF3 SPIN2A ICAM1 GPR162 TNFRSF13B ZNG1A LRP10 ELAVL3 ANO10 DDB2 PTPN12 FCHO1 VAT1 AP3S1 ADGRD2 EFNA3 BAMBI ZKSCAN4 MAP7 WDTC1 LSR ZDHHC6 SHARPIN GPR45
ARID4B PKDREJ KCTD13 CYP11B2 RAC2 CYP4F11 TBPL1 SEPHS2 IKZF1 ARVCF VAMP8 ARMCX4 MAPK3 TXNL4B ZBTB22 DENND2D CALM3 PLCH2 HESX1 JADE3 PCDHA9 ACTL8 GRN TNFRSF21 ITGA5
CYP2A13 CBR3 SETD1A INPP1 RUSC2 ACBD4 ZNF821 GSDMB LRCH1 MXI1 LPCAT4 GUCY1A2 MACO1 TMCO1 SDK2 TWF2 PCDH1 NDUFAF7 RBM12B INTS5 NPDC1 SPI1 MEST IQCC TM4SF20
UBE2W PIK3R2 DDR1 HSD17B11 AARS1 DNAJC28 SYTL2 MMP2 UBXN1 C5AR2 MYF5 TTC33 CST4 ZCCHC14 ADRA2C AKAP4 SOCS2 RRAS ASXL3 MTNR1B TUFM TNFSF9 LPAR2 HTR1D NPC1
HNF4G SPTBN4 RAB30 TFEC PLA2R1 TRAFD1 DIPK1A SLC35A1 SCRN3 SLC5A1 HOXA10 YIF1B PPARD IFNW1 MAGEB2 TBXA2R SCARB1 CALCOCO1 ATP6V0B TTLL3 TNFSF12 SATB1 RPS6KA1 PTAFR STYK1
INSM1 NFKBIL1 SCPEP1 PLXND1 BRME1 EXOSC4 TRIB1 NCOA3 CCL14 RAB3A BZW2 DKKL1 CCP110 MRNIP GSTP1 GOLGB1 SEMA6C RASAL2 UNC13A HCFC1R1 ZFP36 ST8SIA4 ABCC2 SLC67A1 SNAPC2
THSD7A FAM110D GABRB1 FFAR3 CCDC92 FGD6 GNS TSHZ2 ITGA1 GDAP2 ADCYAP1 TCF15 CHN1 CST1 CCDC186 GRINA FKBP6 ZBP1 GM2A PRDX1 CACNA1C RTN2 JUP CYP4F3 CASP9
OSGIN2 GNAT2 BACE2 FASLG SH2D3A ZIC4 CYTH1 DMTF1 CYB561 ABCG1 CATSPER2 NPHP1 UNC93B1 RPL8 AKR1C3 NHLH1 ELOB DPF1 ACE PCDHGB5 MILR1 ANKRD40CL ZNF280B STXBP2 DUX4
H2BC21 MNAT1 HMX1 RBKS TBX6 HLA-DMA EPHX1 H1-2 CRABP2 TPPP ATG12 ZNF580 TMEM121 CLCN1 MYL10 ARHGAP33 MOK ATG10 KIAA1614 NDUFAF5 PRCP WDR44 MUC13 MMRN2 DYNC2I1
TIPARP EPN2 PRKCQ TM4SF5 B3GALT5 DPY19L4 HAND1 FKBP8 EMCN MUC3B SLC27A3 LAIR1 SLC19A3 SYCP1 IFT70A MBOAT7 JPH2 DDN MATK GPR153 NAALADL1 IQSEC2 KCNMB4 APOBEC1 NOX5
FRMD4B P2RX2 AGFG2 TYW2 SLCO2B1 PRR15L ZNF34 TCN2 TMPRSS3 KHDC1L ZNF79 DOK4 MGST3 TRHDE HS2ST1 PRSS8 SLC6A3 ARSF ZNF154 TLX1 DKK2 TRIM49D2 DACH1 CAMK1D CDIPT
TAS2R1 MARK4 TAC4 OR7E24 LDHC H2AC19 FBXO2 H2BC3 NXPH4 HSD17B14 FAM114A2 YPEL5 SCIN RND1 UBA1 TMC5 APBB1 PHAF1 KIAA0408 LRAT OSGIN1 CD22 SSTR2 ROBO3 DYRK3
H2BC17 AFAP1 TJP3 ADAM30 NFKBIE EID1 ZNF550 TBX4 CA6 CHRNE BRINP3 ROM1 ASCL3 PHF1 PAOX PTP4A3 SPTLC3 LOC102723713 NTRK1 EFCAB14 DPPA4 TRIM62

Decreased expression (235):
ADI1 TCTN1 FAIM SLC5A6 CRELD2 CNDP2 FOSL1 LOC124907782 CD320 LDHD PSMG1 RPIA TATDN2 PPP2R3C ISOC1 LSM6 GTPBP8 PLOD3 POLE2 KEAP1 PLK1 PGM1 STAP2 MRPS2 ITGAE
SACM1L RRAGA CDK1 CCNA2 TCERG1 SPAG7 MELK NNT GLOD4 ST6GALNAC2 SOAT2 TLCD3A CCNB2 NFKBIA LRRC41 CCDC86 PLEKHJ1 NUP85 PCCB TMEM109 CDC25B MSRA SLC25A13 UBE2C ECH1
MYBL2 RPN1 CDC25A SLC35F2 CDK4 MRPS16 PPP2R5E SLC35B1 AURKA PCBD1 BCL7B SMC4 NFIL3 RPS4Y1 KIF15 FBXO7 PSAT1 RCC1L MRPL19 CTSL HMGCR KLHL21 CCNB1 USP1 PHF2
TMEM97 FOXM1 EXOSC8 LANCL2 POLA2 MPDU1 HAT1 TTK STAT1 CDT1 GNPDA1 WASHC4 ZBTB35 KIF11 MYLK RFC2 PABPC4 RBM14-RBM4 NCAPH TUBB6 HRAS DNAJA3 PHF11 PUF60 DERA
NUP62 BIRC5 ATF5 KPNA3 CHEK1 CRYZ MAPK13 GTPBP6 PARP1 KRCC1 ACOT2 C2CD2 ELAC2 HADH YKT6 DBF4 SLC2A8 MRM3 CASC3 DEPDC1 POLR1A GYS1 SOX4 ETFB DENND4B
YME1L1 SRMS FANCG STAMBP ALG6 HEBP1 PHKA1 EMC6 NUBP2 IDE TYK2 HERPUD1 SPAG4 TFDP1 TPM1 SUMF2 RFC3 TEAD4 ABL1 TNIP1 CPNE3 TDP1 ITGB5 HJURP VAV3
SQOR RELB ENDOG GALE ZC3H14 CAPN15 PFAS CCDC59 POLK SCUBE2 DLGAP5 EIF5 NUDT15 BLCAP DCTD LRIG1 RBM15B MLH1 TERT RANGRF AVEN NSD2 SREK1 ALG8 GTSE1
UGDH CENPA PTS CHAF1B CDKN1B NUP88 RIOX2 PLPBP SLC7A5 VRK1 ICE2 NSMAF TMEM33 TMED5 ANXA7 MYD88 PEG3 SPG21 RTCA PARP2 HNRNPM PARPBP CLUH RFC5 FICD
VCP AURKB HMGCS1 DNM1L ASPM FANCC KIF18B CDCA8 SCCPDH MLYCD TRIB3 POLR2I RWDD2B WTAP POLE MRPS7 TIMM9 IFRD2 FBXO5 RPH3AL VBP1 ABCF1 UBE2G1 PIEZO1 ANP32B
TMEM260 SARS2 CNNM3 DNAJC9 SYNCRIP SKA1 PSMB10 PPIE SDF2L1 LSM3

Gene list: CRCGN012_HEPG2_24H:K11
vorinostat 1.25 um perturbation at 24 h in HEPG2 (Carcinogenome)
